Organism: Homo sapiens
Source: Harmonizome dataset CMAP Signatures of Differentially Expressed Genes for Small Molecules
Set type: small molecule perturbation
Association: gene-small molecule associations by differential expression of gene following small molecule perturbation
Measurement: gene expression by microarray

Increased expression (97):
ADPRM, AHNAK2, ANKRA2, ANKRD12, APBB2, ARID3B, ASIC1, ATXN3, BEX4, BNIP3L, C14orf93, CACFD1, CCN1, CCNG2, CEMIP, CEP162, CHKB, CHRM3, COL1A1, COQ8A, CPT2, CTH, CYP1A1, DNAJC22, FLCN,
GNA14, GNG4, GREB1, H2AC13, HDAC5, HMOX1, HOXB7, ID1, IFI6, IFITM1, IFT27, ING4, INPP4A, IPO9, IRF9, ISG15, KIAA0485, KIFAP3, KLF9, KLHL24, LMO2, LOC644450, MAFF, MED20, MTAP,
MUC3A, NDST2, NIPAL2, NMT2, P2RY4, PAPPA2, PBXIP1, PLSCR1, POU2F2, PPM1A, PPOX, PPP2R3A, PPP2R5C, PRKDC, PRLR, PRRG4, PTCH1, PTK6, RBL2, RCBTB1, RECQL5, RNMT, RPS6KA5, RRAGD, RTN2,
SCUBE3, SEC24A, SECISBP2, SGCG, SIGLEC15, SIK1, SLC41A3, SMAD3, STON1, TFDP2, TMEM259, TREX1, TRIM2, TRIM45, TRIM66, TRPV1, TXNIP, YIPF4, ZFP36L1, ZNF226, ZNF45, ZNF589

Decreased expression (99):
- PLEKHG6 (pleckstrin homology and RhoGEF domain containing G6)
- LIG4 (DNA ligase 4)
- C6orf47 (chromosome 6 open reading frame 47)
- IPPK (inositol-pentakisphosphate 2-kinase)
- KMT5A (lysine methyltransferase 5A)
- INPP5J (inositol polyphosphate-5-phosphatase J)
- PMCH (pro-melanin concentrating hormone)
- MUM1
- RAI14 (retinoic acid induced 14)
- CHAC1 (ChaC glutathione specific gamma-glutamylcyclotransferase 1)
- SLC1A5 (solute carrier family 1 member 5)
- DUSP13B (dual specificity phosphatase 13B)
- EIF5A2 (eukaryotic translation initiation factor 5A2)
- GNB1L (G protein subunit beta 1 like)
- SLC39A7 (solute carrier family 39 member 7)
- PPP1R8 (protein phosphatase 1 regulatory subunit 8)
- RNPEPL1 (arginyl aminopeptidase like 1)
- FKBP14 (FKBP prolyl isomerase 14)
- VWA1 (von Willebrand factor A domain containing 1)
- MACROH2A2 (macroH2A.2 histone)
- ADGRA3 (adhesion G protein-coupled receptor A3)
- FOXRED2 (FAD dependent oxidoreductase domain containing 2)
- PLEKHM2 (pleckstrin homology and RUN domain containing M2)
- CBX4 (chromobox 4)
- RPS6KA4 (ribosomal protein S6 kinase A4)
- HSPH1 (heat shock protein family H (Hsp110) member 1)
- MAPKBP1 (mitogen-activated protein kinase binding protein 1)
- ACAD10 (acyl-CoA dehydrogenase family member 10)
- SETD1A (SET domain containing 1A, histone lysine methyltransferase)
- TIMM9 (translocase of inner mitochondrial membrane 9)
- MAK16 (MAK16 homolog)
- DDX21 (DExD-box helicase 21)
- MAP7D1 (MAP7 domain containing 1)
- CWF19L1 (CWF19 like cell cycle control factor 1)
- TIMM50 (translocase of inner mitochondrial membrane 50)
- PUS1 (pseudouridine synthase 1)
- RIGI (RNA sensor RIG-I)
- GIT1 (GIT ArfGAP 1)
- PWP2 (PWP2 small subunit processome component)
- PIGL (phosphatidylinositol glycan anchor biosynthesis class L)
- DPH2 (diphthamide biosynthesis 2)
- SULT2B1 (sulfotransferase family 2B member 1)
- GNG7 (G protein subunit gamma 7)
- CASP3 (caspase 3)
- YARS1 (tyrosyl-tRNA synthetase 1)
- LMNB1 (lamin B1)
- SLC38A12 (solute carrier family 38 member 12)
- LUC7L (LUC7 like)
- NOP2 (NOP2 nucleolar protein)
- CORO1A (coronin 1A)
- RECQL4 (RecQ like helicase 4)
- ERN2 (endoplasmic reticulum to nucleus signaling 2)
- TRAPPC14 (trafficking protein particle complex subunit 14)
- TRMU (tRNA mitochondrial 2-thiouridylase)
- MUL1 (mitochondrial E3 ubiquitin protein ligase 1)
- AVPI1 (arginine vasopressin induced 1)
- CLSPN (claspin)
- CEP72 (centrosomal protein 72)
- TBCC (tubulin folding cofactor C)
- GRWD1 (glutamate rich WD repeat containing 1)
- POLR3G (RNA polymerase III subunit G)
- C1orf159 (chromosome 1 open reading frame 159)
- IFRD1 (interferon related developmental regulator 1)
- PARD6A (par-6 family cell polarity regulator alpha)
- WDR91 (WD repeat domain 91)
- ALDH1B1 (aldehyde dehydrogenase 1 family member B1)
- MIR22HG (MIR22 host gene)
- LIME1 (Lck interacting transmembrane adaptor 1)
- CIC (capicua transcriptional repressor)
- CLN6 (CLN6 transmembrane ER protein)
- YARS2 (tyrosyl-tRNA synthetase 2)
- RGS16 (regulator of G protein signaling 16)
- MED15 (mediator complex subunit 15)
- TGFBRAP1 (transforming growth factor beta receptor associated protein 1)
- EGLN3 (egl-9 family hypoxia inducible factor 3)
- PPP6R3 (protein phosphatase 6 regulatory subunit 3)
- LOC202181
- GATA4 (GATA binding protein 4)
- ARHGEF26 (Rho guanine nucleotide exchange factor 26)
- POP1 (POP1 ribonuclease P/MRP subunit)
- CHPF (chondroitin polymerizing factor)
- MMP15 (matrix metallopeptidase 15)
- PARG (poly(ADP-ribose) glycohydrolase)
- ASPHD1 (aspartate beta-hydroxylase domain containing 1)
- GMIP (GEM interacting protein)
- GID4 (GID complex subunit 4 homolog)
- URB2 (URB2 ribosome biogenesis homolog)
- PODXL2 (podocalyxin like 2)
- SMARCB1 (SWI/SNF related BAF chromatin remodeling complex subunit B1)
- ARFGAP1 (ARF GTPase activating protein 1)
- MICALL2 (MICAL like 2)
- INPPL1 (inositol polyphosphate phosphatase like 1)
- VPS33A (VPS33A core subunit of CORVET and HOPS complexes)
- MCC (MCC regulator of Wnt signaling pathway)
- CCDC9 (coiled-coil domain containing 9)
- MFSD11 (major facilitator superfamily domain containing 11)
- KLK5 (kallikrein related peptidase 5)
- DHX16 (DEAH-box helicase 16)
- TMEM51 (transmembrane protein 51)

Gene set: sirolimus-1667
